Organism: Homo sapiens
Source: Enrichr library L1000 Kinase and GPCR Perturbations
Set type: genes differentially expressed after knockdown, knockout, mutation or overexpression of the named gene
Resource: https://clue.io/

Up-regulated or higher (300):
AAMDC, ABO, ACAA2, ADAM18, ADAM20, ADAMTS6, ADCYAP1R1, ADRB3, AGGF1, AGRP, AKAP7, AKR1A1, ALDOAP2, ANKRD12, ANKRD26, ANKS1B, AP3B1, APAF1, APBA1, APC, APEX2, ART1, ASCL3, ASMT, ATF7,
ATXN8OS, AVL9, B3GALT5, BAIAP2L2, BCAN, BCL2L13, BEAN1, BRSK2, BTNL2, BUB1, C6orf15, C8orf44, CABP5, CALCA, CAPN5, CAPN9, CD80, CDH20, CDX2, CEACAM3, CEP295, CETN1, CFAP70, CFTR, CHRNA10,
CHRNB3, CNR2, CPNE6, CRB1, CRIP1, CROCCP3, CRYGC, CTC1, CUL4B, CYP2C19, DAB1, DCC, DCLRE1B, DDO, DIAPH2, DIS3, DKFZP434A062, DLGAP1, DNAH3, DNAJC4, DOCK1, EFR3B, ELAC1, ENOX2, EPHA3,
EPHB1, ETV3, FAM120A, FN3K, FOXD2, FOXD3, FOXP3, FRMPD1, GAB1, GABRG2, GART, GAST, GGT5, GJB4, GLI1, GLP1R, GNAT2, GON4L, GP2, GPD2, GPR132, GPR50, GREB1L, GRIN2C, GRM2,
GRM6, GRM8, GUCY2C, H2AJ, HDAC6, HECW1, HES1, HIF3A, HNF4G, HOXA2, HOXA6, HSD3B1, HTR1A, HUWE1, ID2B, IFNA10, IFNA17, IKZF4, IL26, ING4, INKA2, KAZALD1, KCNA2, KCNA4, KCNA6,
KCNAB3, KCNC3, KCND3, KCNJ10, KCNJ5, KDSR, KIAA0586, KIR2DL2, KIR2DS2, KIR2DS3, KIR2DS4, KIR3DL3, KLHL25, KMT2D, KRT37, KRT38, KXD1, L3MBTL1, LAMA1, LINC00474, LINC01587, LINC01963, LINC03124, LOC100128640, LOC100508797,
LOC644450, LOC730227, LOC79999, LRRC37BP1, LRRC75B, LUZP1, LUZP4, MAGEB4, MAPK4, MAPKAPK5-AS1, MBL1P, MCF2, MCM4, MED31, MMP27, MRE11, MYO7A, N4BP2L1, NAAA, NBR2, NENF, NEUROD6, NKX6-1, NPAP1, NPAT,
NR5A1, NUDT21, NUDT7, NYX, OCRL, ONECUT1, OPRL1, OPRM1, OR10H1, OR10H3, OR1D2, OR52A1, OR7A5, OR7C2, OR7E24, OSBPL7, PAK1, PAK6, PAPOLA, PATZ1, PCDHA5, PCDHB12, PCDHB13, PCDHGA3, PCDHGC3,
PDCD6, PDE11A, PDE6A, PDX1, PDZD7, PHAF1, PHF24, PHKA2, PKDREJ, PKNOX1, PLCB2, PLSCR4, PMS1, PNPO, POLD3, POLH, POM121, POU4F2, POU6F1, PRKCH, PROSER1, PRSS22, PRX, PTPN18, QTGAL,
RAB2A, RAB33B, RASGRF1, RBM26, RFPL1S, RGR, ROS1, RPA4, RPL10, RPL23AP53, RPS13, RPS15, RPS27, RPS28, RREB1, RRN3P1, RUNX2, SAGE1, SBSPON, SCN8A, SEC22A, SEC31B, SEMA3D, SEZ6L, SIRT5,
SLC22A13, SLC24A1, SLC25A30, SLC30A5, SLC5A5, SLC6A5, SNAP25, SOX4, SPIN2A, SPOCK3, SPTBN5, SRR, ST20, STX2, SUPT20H, TAAR3P, TAAR5, TACR1, TAS2R10, TAS2R7, TAS2R8, TBR1, TBX19, TCL6, TFCP2,
THRA, THRB, THTPA, TMEM238L, TNK1, TOB2, TPH1, TRGV5, TRHR, TRIM17, TRMT9B, TTC22, TTTY14, U2AF2, USP7, VPS53, WDR5B, WRNIP1, YY1, ZBTB24, ZBTB7A, ZIC4, ZNF253, ZNF358, ZNF813

Down-regulated or lower (300):
AAGAB, ABCB11, ACHE, ADAM5, ADAMTS20, ADAMTS8, ADARB2, ADCY10, ADGB, AFP, AGPAT4, AJAP1, ALOXE3, AMBP, ANAPC2, AP1G1, AP4E1, ASB4, ASIC3, ATG13, ATG9A, ATP1B4, ATRN, AZGP1P1, BFSP2,
BTC, BTN2A2, CACNA1C, CAPN10, CAPN11, CARS1, CATR1, CCAR2, CCDC33, CDK11A, CDKL5, CEMP1, CFAP46, CHAT, CHRNA4, CHRNA6, CHRNA9, CLCN6, CLSPN, CNGB1, COPE, CPN2, CRX, CSF1, CTAGE11P,
CUL9, CWC25, CYLC1, CYP2R1, DCTN1, DDX28, DHODH, DMRT1, DNAH17, DNAI2, DNAJC28, DNTTIP2, DOHH, DOK3, DPF1, DPF2, DRD3, DUSP9, EEF1A1, ELK4, EPHA5, EPO, ERCC3, EXOSC1, EXOSC7,
FBXL18, FLJ20712, FOXL1, FSCN2, GADD45GIP1, GIPR, GLRA1, GOLGA6A, GOLGA8G, GP6, GPR135, GPR68, GRIN2B, GRIP1, GRM7, GRTP1, GUCY2F, H1-6, H2BC11, H2BC15, H2BC17, H2BC3, H3C12, H4C1, H4C6,
HAND2-AS1, HCRTR1, HEXA, HNRNPA1, HTR1D, HTR7P1, IARS2, IGH, IGSF9B, IL17A, IL2, IL21R, IL22, IL3, IL37, IL4, INPP5B, INSL6, INSRR, ITGB1, JAK3, JPH2, JUN, KCNC4, KDM4D,
KIAA1654, KISS1, KLHL11, KLHL20, KRT32, KRT84, LAMB4, LDB3, LILRP2, LMO1, LOC100127886, LOC100130354, LOC100288594, LOC100507164, LOC440792, LPAL2, LY6G6E, MIR622, MLL4, MLLT1, MMP20, MOCS3, MPP2, MRPS12, MRTFA,
MTHFR, MTMR7, MTMR8, MTNR1A, MYCNOS, MYO7B, NAG18, NAGLU, NCS1, NDST1, NEUROG3, NFKB2, NKX2-5, NME6, NOL10, NPHP1, NPPC, NPY2R, NRAP, NRDE2, NRP2, NTN3, OR12D3, OR2B6, OR2W1,
PACS1, PAX4, PBOV1, PCDHB17P, PCDHGA11, PCDHGA9, PCYT1B, PDE7B, PGM5, PHLDA3, PIAS4, PIDD1, PIWIL1, POPDC2, PPARA, PPFIBP2, PPIA, PPP2R5B, PPP4R2, PRDM13, PRDM9, PREX2, PRKAA2, PRKCG, PRKG2,
PRKN, PRKRIP1, PSORS1C1, PTPN1, PTPN21, PTTG2, PVT1, QRICH1, RAB35, RAD21L1, RAD54L2, RARG, RECQL5, RFX1, RHOG, RMDN3, RNF25, RPL18, RPL32, RPL41, RPL7A, RPLP0, RPS10, RPS12, RPS16,
RPS18, RPS4X, RPS6, RPS6KA6, RRP15, RS1, RSRC2, RYR2, SAA3P, SENP6, SGCA, SHCBP1L, SKIL, SLC19A4P, SLC25A23, SLC2A8, SLC38A3, SLC5A4, SLC6A2, SLC7A10, SLC9A2, SMG7-AS1, SNAPC4, SNTG2, SOX30,
SP3P, SPATA1, SPATA31C2, SPRED2, ST8SIA2, SUPT5H, SYT5, TAPT1, TEF, TEX264, TFR2, TGOLN2, TH, THPO, TJAP1, TLE4, TLN2, TLX2, TMOD2, TNMD, TNP2, TP73, TPT1, TRBV10-2, TRMO,
TRMT44, TRPC3, TRPC4AP, TSC22D2, TSKS, TSPAN2, TSSC4, TUBB7P, TULP1, WDR33, YOD1, YTHDC1, YWHAH-AS1, ZBTB40, ZC3H7B, ZFAND3, ZHX3, ZMAT5, ZNF132, ZNF208, ZNF335, ZPR1P1, ZSCAN2, ZXDB, ZZEF1

Gene set: BUB1 knockdown 96h A375
